# Genes Up-Regulated In Influence Of Hdac4 Reduction On Expression In 15 Wk WT Mice GSE38219

Organism: Homo sapiens
Source: Enrichr library HDSigDB Human 2021
Set type: gene signatures collected for Huntington's disease research
Resource: https://www.hdinhd.org/

Genes (1188):
KLHDC10, IRGQ, COL4A1, SV2A, ZDHHC23, PPP1R16A, PUF60, PRKAA2, POLR2L, ZNF800, DUS4L, URM1, RTN2, ELOVL1, MKRN4P, PLAGL2, YES1, BAIAP2, NCAM2, KCMF1, POLB, PALM, PNMA8B, BACH1, DUS1L,
JADE2, NFIC, MIR138-2, TMCC1, REPIN1, USP37, PRKACB, PHLDB2, SPEG, SYNJ2, PCDH15, GSPT2, SCP2, NONO, GABARAPL2, KHDC4, RFX1, RNF121, LDHB, DUSP18, HSD17B10, SF3B2, RNASEH2C, GABPB2, SLC25A12,
SLC20A1, MAP1LC3A, ALCAM, EVL, MMP14, ITFG2, VPS33A, TMED7, NR2E1, CSDC2, SLC16A1, NCOA2, TSLIG3A, BTG1, ITGA1, EFNB1, CDK5R2, CCT3, PPP1R11, GPRIN3, KCNH2, CAMK1D, ANGEL2, PPAN, USP42,
DYM, EFCAB11, ZBTB20, ZFHX3, PLVAP, SLC1A2, SEMA3A, MTRF1L, IL17RA, COX7A1, SRRM2, MTSS1, NRXN1, PRKAB2, MED13, GAS6, AMBRA1, ATF2, SCARB1, MROH1, MAF, FLYWCH1, SUGP2, ZBTB12, KCTD20,
MTF2, TPP2, BRD4, ADAP2, AAR2, INTS5, KLF5, PIGO, KCNQ1OT1, KIAA1217, KALRN, PSMD9, DAXX, ZYX, SIN3A, NECTIN2, SMAD5, TMSB15A, MXD3, KCNB1, SNORC, MARK2, IDE, KLC4, SYMPK,
APC2, NOVA2, CCNT1, FRMD4B, ATAD3C, SEPTIN9, MAP3K4, TSPAN9, CYB5D1, CALD1, COQ10A, MARF1, CD47, USP32, ZNF622, NDUFV2, SERINC2, MAN2A2, TMEM39B, GFAP, CDKN1A, BIRC2, SMARCC1, EEF1D, BCAS3,
PDGFRB, NR4A3, YIF1B, FOXN3, MACROD1, NAV2, KCNMA1, RSBN1, LIPG, ACLY, SLC25A36, CDADC1, SLC25A14, RREB1, FOXQ1, VPS25, EPB41L4B, KBTBD11, DGAT1, TRIM2, KCNC3, PFKFB4, ADRA1A, DNAJB2, ZIC5,
TLE4, HERC4, IGLON5, NUP153, ARHGEF6, IER5L, DLGAP4, PODXL, SMG5, BCL7C, UCK2, INSIG1, NUDT14, NRDC, COL19A1, IER5, RELB, H1-10, CCNF, CNOT11, MRPS9, SGCE, ZNF274, DUSP11, CWF19L2,
NAV1, DDX23, FLRT1, NIBAN2, TOX2, UBE2O, ASCL1, KCNAB2, MIB2, GPSM1, DNAJC1, SALL3, USP6, RPL18, MPND, AFTPH, C1QL2, PPIG, ANAPC1, COASY, RTN4, FAIM2, MCPH1, MAST2, LARP7,
HECW2, KIAA0930, SOAT1, CCNY, SPTBN4, SEC61A1, HMGN1, ABCF3, FRMD6, MRPL28, ITGB5, DNAJB5, BAK1, TTC9B, MGAT1, ECPAS, TTLL3, AHI1, ZBTB16, NCOA3, REEP3, CPLANE1, NPTX2, RANBP2, SRC,
SLC13A3, MICALL1, CASTOR2, PKD1, TRIM25, RNF170, ZDHHC3, VCP, CLTC, RASSF5, NRP1, UBE2J2, CXCL11, NDUFV1, SMAD4, PSMD13, ZNF385A, HIVEP1, DCUN1D2, GSK3B, SETDB1, GTF2IRD2B, KDM6B, FERMT2, ZNF585A,
H3-5, COPB2, CA8, NXPH3, MATR3, PTPRB, BTG4, PPIB, GRINA, HEXIM2, MAPK11, RIOK1, FMN1, BNIP2, IGSF3, ZNF644, MBD4, AMMECR1L, NAPG, HEATR6, RPSA, ADRM1, TRIB1, GABRD, ARL3,
LIMS1, ADAMTSL1, CLK3, DHCR24, HUWE1, AKAP12, SEMA4G, MPP3, IQGAP1, PPP1R3E, SBNO2, CNTN2, SKP2, ELAVL1, IDH2, LMNA, XRCC1, EXOSC10, POMGNT2, CCDC88C, SLC25A39, OTUD7A, MDN1, IGKV2D-24, RHBDL2,
CORO1A, ITSN2, KIRREL3, CMC2, S1PR3, MACROH2A1, CD2BP2, RPL17, SLC66A2, GALK1, VPS13B, ZBTB9, GADD45B, TTL, DNMT1, RAPGEF3, TSR1, NLGN3, YME1L1, KANTR, UBQLN4, BFAR, SARS1, TENT5C, USP53,
TMED7-TICAM2, TLCD3B, MAP3K7, ADAM33, NISCH, NETO2, MYH7, NDUFA5, BZW2, KIAA0232, KCNN1, PKNOX1, PTTG1IP, ZSWIM8, DUSP16, MAPK14, SH3RF1, SNX5, ENHO, ZBTB2, RPL13, ZMYM5, RGMB, THOC1, MRTFB,
PBX3, EXTL3, SLC7A1, PI4KB, KLHDC2, KRTCAP2, DUSP5, PADI2, NEDD4L, ARID3B, TMEM109, WDR31, GTF2IRD2, BRD8, SIAH1, RBPJ, PPARGC1A, CAPZA1, TMEM127, ALAS2, TOM1L2, MARCHF11, RNF39, TENM2, PIGQ,
SFSWAP, PRRT2, FNTA, LIMK1, ATG16L1, DIP2C, CAMTA1, WFDC2, DTNB, RIF1, TRA2A, AMD1, GRWD1, ZNF821, RFNG, IPO7, MAP4K4, ANKRD39, TET3, TLN1, CCT4, GPR162, EMC10, FAM162A, MIDN,
FAM3C, EDEM3, CBFA2T3, ATP6V1C1, AMOTL1, STX12, ARPC5L, PRRT3, PDGFA, SAP18, VTI1A, UBASH3B, PPAN-P2RY11, SRRM3, PTPRJ, ZNF579, MTMR3, MSI2, SLC8A1, BCL9L, YIPF4, AMMECR1, MICOS10, UBR2, PRPF38B,
RBM15, TIE1, ANKRD11, SUFU, SON, METTL1, REC114, MLLT10, IRS2, SMIM13, CYP51A1, XBP1, JARID2, BCL2L13, ASXL1, ADARB1, CACNA2D2, NGDN, ATAD3B, PAM, CAMSAP2, PTPN5, CENPA, LUZP1, BIN1,
TMEM161A, DXO, VPS41, ITM2B, CREB3, ADGRA1, AMIGO1, HIVEP3, MTMR4, LARP6, ARHGEF15, SPIRE1, IGKV2D-30, KIAA1671, FARSB, TOR1B, ARHGAP31, TNIK, CCDC22, NPC2, PTPN21, SHISAL1, PCBP4, GMEB1, NDUFB5,
SRF, ZNRD2, MCMBP, PCIF1, LRRTM3, DPYS, ZNF23, BCL2L11, HCFC1R1, HECA, SOWAHB, TMEM120A, TOMM22, SEH1L, SSRP1, LBH, NMT2, MTX1, DHFR, UBB, ENPP1, STAT3, VPS8, OTUD7B, FGF9,
LMLN, ARHGAP5, POLR1F, RC3H2, CSNK2A2, CLCN5, REEP5, ACKR4, BCAP31, GRK3, ELAVL2, MICAL1, MUL1, TRIM8, GSAP, GPR150, FOXP4, KIF1C, GPR3, KIAA1958, TET2, ZIC1, STUB1, CFDP1, CLDN5,
RAD51D, ZNRF1, GMEB2, SLC26A8, RPS8, GFOD2, PRPF6, EGR1, GPI, SPSB4, DNAI4, GDPD5, SIDT1, PBX2, ZNF462, LIMD1, TLK2, PTPN1, CXXC5, PITPNC1, USP50, PEX6, VPS53, BRDT, MEG8,
MRPL38, KCNQ2, FOXO3, CP, JMJD1C, DLGAP1, NCKIPSD, HES2, BPTF, PCGF5, DHFR2, FAM199X, FAM53B, TDG, ADAP1, AGPAT1, RND3, MACF1, NR6A1, CNOT4, CASQ2, USP7, NOL11, GNL3L, GRB7,
FLT1, PRDM16, HELZ, CELSR3, PSMA6, GMCL2, IRF3, GCAT, EPN2, CORO7, SMCHD1, VAT1, ZSWIM6, RIC8A, MAPK8IP1, PCSK1, EEPD1, MTCL1, CDK13, ECE1, CFAP69, CELA1, MNT, DOT1L, ABCD3,
RSPO1, CCDC177, TMEM151B, TANGO2, WDTC1, EIF2S2, ZNF76, SLC38A5, TNFAIP2, SAMD11, EPHB3, SYT7, OAZ3, TTC3, NEURL1, JUND, ALMS1, ANAPC4, NENF, TMSB10, NCALD, MECP2, EPB41, MCM7, KMT2A,
LIN7A, MAP2K2, MED1, GPATCH2L, EFNA1, ZNF329, PACSIN2, AP2A2, DSG2, MITF, DDHD1, RLF, OSR1, PDLIM7, GLE1, NFAT5, KCNK3, SURF6, CACFD1, TNFSF9, TTC28, PSMD11, INCENP, SOX4, LRWD1,
PI4KA, CDIPT, BCL2, TGM2, PKIG, ARPC2, ERMP1, RABEP1, PTK2, DEPDC5, REX1BD, LSM7, CCDC28B, NDUFS7, FMOD, TRA2B, TUT4, TECPR1, HMGXB3, TCF25, FOXD1, SIK1, AP1M1, FAM13C, SDAD1,
HNRNPA1L2, UBE2L5, SLC35A4, SAMM50, PRDM2, PABPC1, ZNF219, IAH1, ZNF287, CTU1, ZNF668, RNF166, HPS4, RPIA, CRTAC1, WNT7A, ZSCAN21, CACNA1A, MYH9, BNC2, CLASP1, GRN, MARCHF2, MEAF6, PCSK5,
VPS13D, COQ8A, KCNJ18, EWSR1, HACD4, HNRNPA1, FAM135A, MRPS24, HTT, SLC16A2, POLR1G, TASOR2, IGKV2-30, GTPBP3, ZNF551, SCMH1, HSPB9, CTSZ, ZFP1, BICC1, CST6, YPEL2, ACVR2B, DCAF6, H3-3A,
EGR4, CISD2, METAP2, CSAD, PDPR, UBE2L3, DPF1, CDC42EP3, PCGF6, CCNL2, ATP5F1A, NUCLEOLIN, FITM2, HSPB8, FAM20C, CDS1, KCTD12, CTDSP2, CELSR2, TPM2, SMG7, OSMR, CPLX1, MGAT4A, SIPA1L1,
KBTBD13, TAX1BP1, CD93, MICU1, CRAMP1, ANKRD29, RPSA2, NDUFA2, LTBP3, IGFBP4, CRLF1, ZNF704, NAA40, SATB1, ABI2, WDFY2, FUBP1, GPR75, ITIH5, CITED2, AKAP17BP, AGBL5, PCYT2, SPRY2, PELP1,
AP3S2, GRM4, ZNF507, SMPD4, PAF1, ARL4C, DESI1, BAZ1A, ITSN1, PRPF19, UBC, TP53BP1, CREBBP, HNRNPA1L3, FHIP2B, FAM135B, MAP3K3, NKD1, CDKN1C, CUEDC1, SOX5, SNRNP70, GMCL1, SLTM, SLC11A2,
RASA2, CASTOR3P, NEO1, QTGAL, KDM2A, CKAP4, ANKRD44, SRPK1, ZDHHC18, EIF4E3, EDC3, WIPI1, RBM33, SULF2, FCHO1, NRSN2, INKA2, DNMT3A, TRAPPC9, TTLL12, FGF11, PRKAR2A, FHDC1, NEFL, POLG,
SHROOM3, LPCAT1, PRCP, USP15, LRFN4, SRCAP, BICD2, SMAD1, PALM2AKAP2, FAM171A2, NR2C2, XPR1, DTX1, ELOB, TAX1BP3, TNFAIP1, LCOR, MARCHF7, MCL1, COX17, FXR1, PIM1, BCL11B, AP1S2, RBX1,
PIP4K2B, MRPL15, SETD1B, ZCRB1, PRUNE2, ADGRG6, ZNF292, HS2ST1, SNUPN, ZNF207, NRXN2, ABCC5, SGIP1, CHST15, PTCH1, BCORL1, DDX50, RNF126, ZNF780A, SLC26A2, TLR3, CACNG2, PLCXD1, RPN1, ZMIZ1,
ADGRB1, EXT1, CLIP4, GAREM1, KAZN, STRAP, OSBPL3, FSCN1, PPARGC1B, TAMALIN, TCF12, ABHD17A, RNF215, PHLDA1, KMT2C, SLC43A2, NSD3, ZBTB47, FADS2, SREK1, SCUBE1, MIR124-1HG, KIF26A, TMEM150C, RBMS3,
ACTR2, KCNC4, POGK, CCDC6, ARMC9, SLC48A1, PGP, TNRC18, SUPT5H, LARP4B, STOX2, R3HDM1, NDUFB7, MFHAS1, NDUFAB1, LSM12, PRR36, ATP8A2, NDST1, MAP3K11, ZNF585B, URAHP, GFOD1, DNAJB1, CLPP,
LPP, ATAD3A, RBM10, ZNF280D, TCAF1, PTPRS, PHF21B, CFL2, TRIP12, EHMT1, REXO4, VWA5B2, NKX2-2, ATP6V0B, LIAS, CEP97, SPHK2, EXOSC8, SAFB2, MBLAC2, TAF1C, SLC4A7, CAND1, BGN, SLC35A2,
CSPP1, CERS4, FBXW11, PABPC3, JPT1, ATP6V0A1, SOD1, DNAJC21, ZNF48, INA, AR, RBM14, KLF4, TACC1, DIRAS1, RNF182, REM2, SLC8A3, RFLNB, MKRN1, SEPHS2, KCNH1, CPSF6, PIAS4, CHST8,
TPM1, TMEM130, TMED2, ELOVL7, DDIT3, CRTC3, TMEM132A, RELL1, SFXN3, GTF2A1, SLC35F3, LAMC3, ZNF148, MLLT6, RPA1, RETREG1, RIMS4, CLTB, AHDC1, PRM1, MBD5, PLEKHA1, NUAK1, ENTPD4, TMEM106B,
CSMD2, SYT11, CHD7, NKTR, NPAS2, RAI1, LORICRIN, BUD31, TEAD1, DOCK4, ESRRG, RBM14-RBM4, MAFG, XPO7, PTOV1, SAMD4A, USPL1, MARVELD1, FN3K, AGAP1, SSTR4, TGFBI, PTDSS1, SP4, KLHDC7A,
ARHGAP25, MAMLD1, FOXP1, MBP, NCK1, FIS1, RPL29, RUNX2, ITGB3BP, CHD4, XAB2, KEAP1, SHISA7, ASCL2, GIGYF1, PAGR1, APLNR, MADD, HARS1, MYCBP2, SNHG8, KANK2, SLC9A5, FXYD5, CHD8,
NEXMIF, ZZEF1, NR2F6, PLEKHA2, PPP6R3, DMTF1, VPS37B, PHF21A, OGA, RIC3, ZBTB4, DCDC2, SGSM1, NDUFB11, ITPA, IFT27, HCN2, DYNC1H1, UROD, REV3L, CIT, NTNG1, PLEKHH1, ABCB7, FRY,
IL6ST, TENM3, RASGRP2, PDS5A, PRKCE, ADD2, YIPF1, AGFG2, CPOX, IGKV2-24, SERTAD1, NOCT, ADAM23, ELOVL6, NDUFV3, PPP1CC, SGF29, HM13, NLK, DIP2B, ITGA6, ZNF618, JAKMIP1, EGFL7, FAM181B,
ANXA11, DST, SORBS1, MYO9B, KCNJ12, PPM1B, WDFY3, UNC45A, COX6A2, PLEKHM1, KMT5A, ATP5ME, GLG1, PPP2R5E, SFMBT1, EGR2, IMPACT, RNF103, ICAM1, NFASC, ADGRD1, SERINC4, CMSS1, PLEKHM2, HOMER1,
METRNL, ARIH2, ADGRG1, CNN2, MYH7B, TTBK1, PRICKLE1, PDXK, KHSRP, KCNA4, PRKCB, ACAD9, SPRED2, GALNTL6, PCM1, XKR6, RBM45, ZMYND8, ATXN2, FLNB, IGFBP6, STK24, IPCEF1, YJU2, IFI35,
GPAM, TMEM178A, AKAP17A, POLD3, MRPL11, ABCA3, ZCCHC14, PRPSAP1, ABCB9, RHOBTB1, HIP1R, SNX21, PTPRA

Study: GSE38219
